Organism: Homo sapiens
Source: Enrichr library Sciplex Drug Perturbation Signatures 2025
Set type: genes differentially expressed after treatment with a drug or compound
Resource: https://jaspar.elixir.no/

Up-regulated or higher (499):
ACBD3, ACIN1, ACOD1, ACTG1, ADAMTS19, ADGRG6, AGPAT3, AHCYL1, AK8, AMZ1, ANAPC11, ANKAR, ANKRD17, ANKRD28, ANKS1A, ANP32B, ANXA2, APPBP2, ARHGAP5, ARID4A, ARL6IP1, ARSD, ARTN, ASTN2, ATF7IP2,
ATL3, ATP5MC1, ATRAID, ATXN2, ATXN7, AUTS2, AZIN1, BASP1, BAZ1A, BAZ1B, BBX, BCAS1, BCKDHB, BCL2L1, BCL2L11, BCLAF1, BICD1, BMP7, BMPR2, BPTF, BRD3, BTN3A3, CALM1, CALML5, CALR,
CASK, CASP8AP2, CBFA2T3, CCDC85C, CCND1, CCNI, CD63, CD81, CDC42BPB, CDCA4, CDK19, CDK5RAP2, CDV3, CELF1, CEP170, CEP290, CERS6, CHD6, CHD8, CHKA, CIZ1, CLIC4, CLSTN1, CLSTN2, CMSS1,
CNNM2, COL4A5, COL5A1, COX5B, COX8A, CPA6, CPEB2, CSDE1, CSNK2A2, CTCF, CTNNA1, CTSD, CUEDC1, CUTA, CYB561, CYP20A1, DAG1, DCAF7, DDHD1, DDR1, DDX56, DGKH, DIP2A, DNM1L, DOCK1,
DRC8, DYNLL2, EAPP, ECE1, ECPAS, EEF1A1, EEF1A2, EGR1, EIF4G1, EIF5, EIF5AL1, ELAPOR1, ELOVL5, EMC7, EML4, ENAH, ENO1, EP300, EP400, EPB41L1, EPCAM, EPHA4, ERBB3, EXT1, FAF2,
FARP1, FBP1, FBXO11, FBXW2, FGD4, FIGN, FLNA, FNBP4, FNDC3A, FOCAD, FOXA1, FOXN2, FTH1, FUBP3, FUT8, GALNT6, GAPDH, GLO1, GLRA3, GMCL1, GNA13, GNA14, GNB5, GOLGB1, GPHN,
GREB1L, GRINA, GTF2IRD1, H3-3B, HDGF, HEBP2, HIF1A, HIP1, HM13, HMCN1, HNRNPR, HNRNPUL1, HS2ST1, HS6ST3, HSF1, HSP90AA1, HSPA1A, HSPA9, HSPB1, HSPD1, IARS1, IER3, IFI6, IQANK1, IRF2BPL,
IRS2, ITGAV, ITPRID2, JMJD1C, JPT1, KAZN, KDELR1, KDM5B, KHDC4, KLF6, KRT10, KTN1, LARP4B, LATS1, LCORL, LDLRAD4, LEO1, LGALS3, LOC102724023, LOC112694756, LRP8, LUC7L3, LY6E, LYPLA1, MACROD2,
MALRD1, MANBAL, MAP3K2, MAP3K3, MARCKSL1, MARK3, MAX, MBTD1, MCM9, MCU, MDK, MDM4, MEGF9, MGAT5, MIA2, MIB1, MIDEAS, MLEC, MLLT3, MMP16, MPP2, MREG, MRPL13, MTCH2, MTDH,
MTHFD1L, MTSS1, MUC1, MUSK, MYADM, MYBL2, MYH9, MYO10, NAALADL2, NALF1, NBPF14, NCAM2, NCOA3, NDUFS1, NEBL, NEDD9, NF1, NFIB, NHS, NIN, NLN, NME7, NOC2L, NOL10, NPAS3,
NR2C2, NR2F2, NRDE2, NT5C2, NT5C3A, NUCKS1, ODF2, OGA, ORC5, OSBPL10, OSBPL1A, OVOL2, P2RX4, PABPC1, PACSIN2, PARN, PBRM1, PBX1, PCCA, PCLO, PCNX1, PCSK6, PDE8A, PDIA6, PEAK1,
PFKP, PFN1, PHF20, PI4KA, PITPNC1, PKIB, PLD3, PLPP2, PLXNA4, POLG2, POMT1, POTEF, PPDPF, PPM1D, PPM1E, PPP1CB, PPP1R12B, PPP1R13B, PPP2R3A, PRAG1, PRC1, PRKAR1A, PRKCSH, PRKD1, PRKDC,
PRRC2A, PRRC2C, PRRT3, PSD3, PSMA5, PSMG2, PTAR1, PTMA, PTPN1, PTPRA, PTPRE, PTPRG, PTPRK, PUS7, R3HDM1, RAB6A, RABEPK, RABGAP1L, RAD23B, RAI1, RALGAPA2, RBM47, RCOR1, RDH13, RERE,
REST, RHBDD1, RHPN2, RICTOR, RMND5B, RNFT2, ROBO1, RPL10A, RPL12, RPL13A, RPL15, RPL18, RPL19, RPL23, RPL28, RPL29, RPL30, RPL31, RPL35, RPL35A, RPL36, RPL37, RPL37A, RPL7A, RPS11,
RPS14, RPS15, RPS17, RPS2, RPS20, RPS21, RPS27, RPS29, RPS3, RPS4X, RPS5, RPS6KA5, RPS6KB1, RPS7, RPS8, RTL8A, RTN4, S100A11, SACK1B, SAPCD2, SASH1, SCAF11, SCAF8, SCAMP1, SCARB1,
SCCPDH, SCUBE2, SEC23IP, SEC61A1, SEC63, SERINC3, SETD5, SF1, SF3A1, SF3B2, SFXN1, SH3D19, SIL1, SINHCAF, SLC1A5, SLC25A2, SLC25A25, SLC25A5, SLC37A1, SLC38A1, SLC7A2, SLCO3A1, SMARCA4, SMG1, SMURF1,
SNX4, SOBP, SOX4, SP3, SPATA17, SPIN3, SPPL3, SPTBN1, SPTBN2, SRPK1, SS18L1, SSR1, STK40, STMN1, STRN3, STX16, SULF2, SUMF2, SUPT20H, SYNCRIP, SYNGR2, TACC2, TANK, TBC1D12, TBC1D16,
TBC1D5, TBC1D9, TFF1, THOC7, TIAM1, TLK2, TMBIM6, TMEM131, TMEM131L, TMEM150C, TMEM192, TMPRSS4, TMTC2, TNFRSF10B, TNFRSF21, TNKS2, TOB1, TPM1, TPM3, TPM4, TPR, TRA2A, TRAPPC9, TRIM33, TRIM37,
TRIM4, TRIM56, TSG101, TTBK2, TTC28, TTC3, TUBA1B, TUBGCP5, TXNIP, TXNRD1, UBA52, UBE2H, UBE4A, ULK4, USP34, USP36, VANGL1, VCL, VGLL4, VKORC1, VKORC1L1, VMP1, VPS13B, VPS50, VPS72,
VPS8, WDFY3, WDR43, XBP1, XPR1, XRCC5, XRRA1, YME1L1, YPEL2, YWHAG, YWHAZ, ZBTB1, ZBTB20, ZBTB37, ZC3H4, ZCCHC7, ZFP36L1, ZMYM5, ZMYND11, ZNF148, ZNF43, ZNF652, ZNRF1, ZRANB3

Down-regulated or lower (499):
AACS AAGAB ABCA2 ABCA5 ABCC5 ACACA ACBD6 ACSL3 ACSS2 ADARB1 ADCY1 ADCY8 AFF1 AGTPBP1 AHCTF1 AK1 AKAP13 AKAP9 ALCAM ALKBH1 ALKBH5 AMBRA1 AMFR ANKRD27 ANKRD50
ANKS1B AP3S1 APBB2 AREG ARHGAP11B ARHGEF10L ARHGEF11 ARID1A ARID1B ARID2 ARRDC1 ASH1L ATAD2 ATP2B1 ATP6V0D1 ATRN ATXN1 BCAR1 BCAS3 BCAS4 BDP1 BLTP1 BLVRB BMPR1A BRPF3
BTBD7 CA12 CACNA1C CALCR CAMK2G CAMKMT CAPZB CARM1 CBX3 CCDC142 CCDC186 CCDC32 CCNT1 CCNT2 CCSER1 CDKAL1 CELSR2 CENATAC CENPP CERS4 CERT1 CFAP44 CHD1 CHD7 CHD9
CHPT1 CHURC1 CKAP4 CLCN7 CLDN4 CLTC CNKSR3 CNOT4 COA1 COG8 COMMD1 CORO1B COX6C CREBBP CRTC3 CSAD CTNND2 CUX1 CYBA DCDC2 DCLK1 DCPH1 DDAH1 DDI2 DDX42
DGKZ DHDDS DHX15 DHX30 DIP2B DLG1 DNA2 DNAJB1 DNAJC5 DNAJC7 DNPEP DOP1B DPY19L4 DRAM1 DSCAM DSG2 DTNA DUSP16 EEF2K EHBP1 EHMT1 EIF3A EIF5B ELOF1 EPB41L5
EPN2 ERBB4 ERBIN ERC2 ESCO1 ESR1 EVL EXOC5 EXOC6B FAM168A FAM168B FANCA FANCM FASN FBXO36 FBXW4 FBXW8 FCHO2 FHIP1A FNDC3B FOXK1 FOXK2 FOXP1 FREM2 FRMD5
FRYL FUCA2 FXYD3 FZR1 GAK GALK2 GAN GATA3 GATAD2B GDI2 GFRA1 GIGYF2 GLYR1 GNGT1 GPATCH8 GPC6 GPD2 GPR137B GPSM2 GRB2 GREB1 GRHL2 GSE1 GTF3C1 GTSE1
H2AC6 H2BC5 HCFC1 HDGFL3 HEATR1 HEATR5B HECTD4 HECW2 HERC4 HIPK1 HIVEP3 HMGCS1 HNRNPA2B1 HP1BP3 HSPH1 IBTK ICA1 IGF1R IGFBP5 IMMP2L INSIG1 INTS6 ITGB1 ITPR2 ITSN1
IVD JARID2 KANK2 KCNK6 KDM2A KDM3B KDM4A KIAA1328 KIAA1671 KIF20B KITLG KMT2E KNL1 KRT18 KRT19 KRT8 LARGE1 LARP1 LDLRAD3 LIN7A LITAF LLGL2 LMAN2 LMNA LRBA
LRIF1 LRP10 LRRFIP1 LRRFIP2 LYPD6B MACF1 MACROH2A1 MAGI3 MAML3 MAMLD1 MAP2K5 MAP7 MAPK6 MARCHF5 MARK4 MASTL MAVS MB21D2 MBD5 MBNL1 MEAF6 MED27 MELK MICU2 MIS18BP1
MLPH MMS19 MROH1 MRPL41 MRTFA MYCBP2 MYO16 MYO5C MYO9A N4BP2L2 NAA15 NAA25 NBAS NCOA2 NDUFS4 NEDD4 NEK7 NEMF NFAT5 NKTR NLK NMD3 NOP56 NOP58 NPDC1
NPLOC4 NPRL3 NQO1 NR6A1 NRBP1 NRCAM NRP1 NSD3 NSMCE2 NT5DC1 NUMA1 OS9 OTUD7B PAFAH1B1 PAN3 PAPSS2 PARD3 PARD3B PBX3 PCDH7 PCNT PDE7A PDS5A PDS5B PDXDC1
PDZRN3 PFKFB3 PHF12 PHYKPL PIGQ PIK3C2A PLCB1 PLEKHA6 PLEKHA7 PLOD2 PLXDC2 PMEPA1 PNPT1 POLE POLE2 PPCDC PPIB PPIP5K2 PPM1B PPP1CA PPP1R12A PPP1R21 PPP2R3C PPP2R5E PPP3CA
PPP4R1 PRELID1 PRICKLE2 PRIM2 PRKCE PRPF38B PRUNE1 PSMD12 PSMF1 PTK2 PXMP2 R3HDM2 RAB11FIP3 RAB3GAP2 RAB7A RABEP1 RAD51B RANBP17 RARG RARS2 RBL2 RBM5 RDH11 REEP3 REV3L
RGS6 RHBDD2 RHOBTB3 RIGI RINT1 RNASE3 RNASEK RNF111 RNF213 RNF216 RORA RPAP2 RPL38 RPLP2 RPRD2 RPS19 RRBP1 RRM2 RSF1 RSRC2 RTN3 RTN4RL1 SAP30BP SARS2 SCD
SCD5 SCLT1 SDK1 SEC11A SEC24A SEM1 SEMA3C SERINC5 SHROOM3 SHTN1 SIK3 SLC24A3 SLC31A1 SLC35E3 SLC38A10 SLC38A12 SLF2 SLMAP SLX4IP SMARCB1 SMARCC1 SMC4 SMG5 SMYD3 SNRPC
SNW1 SNX29 SOD2 SON SORCS1 SPATS2 SPC24 SPIDR SPOP SPRED2 SPTLC2 SQLE SRGAP1 SRPK2 SSBP2 SSR4 STARD13 STAT1 STAU1 STK39 STOX2 STRN STX8 SYCP2 SYDE2
SYNE2 SYTL2 TAF1 TAF15 TAF1D TAF3 TANC2 TCF12 TCF20 TCF7L2 TDG TET2 TEX2 THOC2 TM2D1 TMCC1 TMED8 TMEM165 TMEM178B TMEM64 TMOD3 TMSB10 TNRC18 TOM1L2 TOP2A
TOP6BL TRAF3 TRAPPC10 TRIM44 TRPM7 TRPS1 TSC2 TTC14 TUBA1C TUBD1 TUG1 U2SURP UBA6 UBAC2 UBE2D2 UBE3A UBL3 UBN1 UBR5 UBTF UCP2 UNC45A UPF2 UQCR11 USP53
VAPB VTI1A WAC WASHC5 WDHD1 WWC2 WWOX XPO4 XPOT YAF2 ZBTB7A ZC3H7A ZFHX3 ZFP36L2 ZFR ZHX2 ZHX3 ZNF217 ZNF431 ZNRF2 ZSWIM5 ZSWIM6 ZWILCH ZZEF1

Gene list: MCF7 TRANYLCYPROMINE 1ΜM 24H
